Gene list: CPC006 SKMEL28 6H-mk-0591-80.0
Species: Homo sapiens
Database: Enrichr library LINCS L1000 Chem Pert
Set type: genes differentially expressed after treatment with a drug or compound
Resource: https://clue.io/

Up-regulated or higher (101):
- RGS5 (regulator of G protein signaling 5)
- IFNGR1 (interferon gamma receptor 1)
- HHEX (hematopoietically expressed homeobox)
- ZRSR2 (zinc finger CCCH-type, RNA binding motif and serine/arginine rich 2)
- ALOX5AP (arachidonate 5-lipoxygenase activating protein)
- CBLL1 (Cbl proto-oncogene like 1)
- CCNC (cyclin C)
- ZNF84 (zinc finger protein 84)
- RNASEH2A (ribonuclease H2 subunit A)
- APOBEC3G (apolipoprotein B mRNA editing enzyme catalytic subunit 3G)
- CYP2W1 (cytochrome P450 family 2 subfamily W member 1)
- RPL31 (ribosomal protein L31)
- CRISP3 (cysteine rich secretory protein 3)
- C5 (complement C5)
- RPL18 (ribosomal protein L18)
- RFPL2 (ret finger protein like 2)
- CDC14A (cell division cycle 14A)
- CD84 (CD84 molecule)
- ZZEF1 (zinc finger ZZ-type and EF-hand domain containing 1)
- RIMS2 (regulating synaptic membrane exocytosis 2)
- PLXDC1 (plexin domain containing 1)
- SLC22A1 (solute carrier family 22 member 1)
- CDH3 (cadherin 3)
- EP300 (EP300 lysine acetyltransferase)
- APOE (apolipoprotein E)
- ZSCAN16 (zinc finger and SCAN domain containing 16)
- DSG2 (desmoglein 2)
- TBC1D1 (TBC1 domain family member 1)
- PTK2B (protein tyrosine kinase 2 beta)
- ADCY2 (adenylate cyclase 2)
- GBP2 (guanylate binding protein 2)
- C2CD5 (C2 calcium dependent domain containing 5)
- POLR3F (RNA polymerase III subunit F)
- ALDH18A1 (aldehyde dehydrogenase 18 family member A1)
- ERC2 (ELKS/RAB6-interacting/CAST family member 2)
- IMPDH1 (inosine monophosphate dehydrogenase 1)
- CASKIN2 (CASK interacting protein 2)
- ZNHIT1 (zinc finger HIT-type containing 1)
- LSM14A (LSM14A mRNA processing body assembly factor)
- HSD17B11 (hydroxysteroid 17-beta dehydrogenase 11)
- ZNF839 (zinc finger protein 839)
- DNAH9 (dynein axonemal heavy chain 9)
- SRC (SRC proto-oncogene, non-receptor tyrosine kinase)
- B9D2 (B9 domain containing 2)
- SLC3A2 (solute carrier family 3 member 2)
- SSTR3 (somatostatin receptor 3)
- DNAH17 (dynein axonemal heavy chain 17)
- ANP32A (acidic nuclear phosphoprotein 32 family member A)
- AAK1 (AP2 associated kinase 1)
- ADRA2A (adrenoceptor alpha 2A)
- EIF4B (eukaryotic translation initiation factor 4B)
- DNTTIP2 (deoxynucleotidyltransferase terminal interacting protein 2)
- ZYX (zyxin)
- DICER1 (dicer 1, ribonuclease III)
- SOD2 (superoxide dismutase 2)
- ZSCAN12 (zinc finger and SCAN domain containing 12)
- MNAT1 (MNAT1 component of CDK activating kinase)
- PRB1 (proline rich protein BstNI subfamily 1)
- POLR1HASP (POLR1H antisense, pseudogene)
- FBXO9 (F-box protein 9)
- NQO2 (N-ribosyldihydronicotinamide:quinone dehydrogenase 2)
- RBM15B (RNA binding motif protein 15B)
- RFX1 (regulatory factor X1)
- DPYSL3 (dihydropyrimidinase like 3)
- TRIM13 (tripartite motif containing 13)
- HSPA1L (heat shock protein family A (Hsp70) member 1 like)
- PLSCR4 (phospholipid scramblase 4)
- ZP2 (zona pellucida glycoprotein 2)
- POP5 (POP5 ribonuclease P/MRP subunit)
- SQLE (squalene epoxidase)
- CDH4 (cadherin 4)
- RBCK1 (RANBP2-type and C3HC4-type zinc finger containing 1)
- PLXNB1 (plexin B1)
- CLN3 (CLN3 lysosomal/endosomal transmembrane protein, battenin)
- ZPBP (zona pellucida binding protein)
- STX1A (syntaxin 1A)
- PLXNA1 (plexin A1)
- SPINK2 (serine peptidase inhibitor Kazal type 2)
- ZNRF4 (zinc and ring finger 4)
- ADH5 (alcohol dehydrogenase 5 (class III), chi polypeptide)
- SPPL2B (signal peptide peptidase like 2B)
- CDHR1 (cadherin related family member 1)
- SRGN (serglycin)
- SLC38A7 (solute carrier family 38 member 7)
- EDA2R (ectodysplasin A2 receptor)
- PPP1R14B (protein phosphatase 1 regulatory inhibitor subunit 14B)
- SLC29A1 (solute carrier family 29 member 1 (Augustine blood group))
- PLSCR2 (phospholipid scramblase 2)
- STK38 (serine/threonine kinase 38)
- RETREG2 (reticulophagy regulator family member 2)
- CCL25 (C-C motif chemokine ligand 25)
- SLC30A10 (solute carrier family 30 member 10)
- AGRN (agrin)
- HMBS (hydroxymethylbilane synthase)
- ANKRD12 (ankyrin repeat domain 12)
- ZNF93 (zinc finger protein 93)
- ERLIN1 (ER lipid raft associated 1)
- ASRGL1 (asparaginase and isoaspartyl peptidase 1)
- ARHGEF16 (Rho guanine nucleotide exchange factor 16)
- CYB561 (cytochrome b561)
- SIKE1 (suppressor of IKBKE 1)

Down-regulated or lower (57):
- ADAM23 (ADAM metallopeptidase domain 23)
- AGL (amylo-alpha-1,6-glucosidase and 4-alpha-glucanotransferase)
- ANAPC5 (anaphase promoting complex subunit 5)
- ANKRA2 (ankyrin repeat family A member 2)
- APBB2 (amyloid beta precursor protein binding family B member 2)
- ARHGAP28 (Rho GTPase activating protein 28)
- ART3 (ADP-ribosyltransferase 3 (inactive))
- ASCL1 (achaete-scute family bHLH transcription factor 1)
- ATP6V0C (ATPase H+ transporting V0 subunit c)
- ATXN10 (ataxin 10)
- ATXN2L (ataxin 2 like)
- BCL7A (BAF chromatin remodeling complex subunit BCL7A)
- CD3E (CD3 epsilon subunit of T-cell receptor complex)
- CDH17 (cadherin 17)
- CEP85 (centrosomal protein 85)
- CLCNKB (chloride voltage-gated channel Kb)
- CNOT6 (CCR4-NOT transcription complex subunit 6)
- CYP2E1 (cytochrome P450 family 2 subfamily E member 1)
- DDX60 (DExD/H-box helicase 60)
- EED (embryonic ectoderm development)
- EFHD1 (EF-hand domain family member D1)
- EPHA3 (EPH receptor A3)
- EPS15 (epidermal growth factor receptor pathway substrate 15)
- ERLIN1 (ER lipid raft associated 1)
- ESRRA (estrogen related receptor alpha)
- FGA (fibrinogen alpha chain)
- FGF14 (fibroblast growth factor 14)
- FGFR3 (fibroblast growth factor receptor 3)
- GM2A (ganglioside GM2 activator)
- GNA15 (G protein subunit alpha 15)
- GOLPH3 (golgi phosphoprotein 3)
- HROB (homologous recombination factor with OB-fold)
- IARS2 (isoleucyl-tRNA synthetase 2, mitochondrial)
- IQGAP1 (IQ motif containing GTPase activating protein 1)
- KAT7 (lysine acetyltransferase 7)
- KAZN (kazrin, periplakin interacting protein)
- KCTD14 (potassium channel tetramerization domain containing 14)
- KHDRBS3 (KH RNA binding domain containing, signal transduction associated 3)
- LDLR (low density lipoprotein receptor)
- LLPH (LLP homolog, long-term synaptic facilitation factor)
- LOC100499177
- NALF2 (NALCN channel auxiliary factor 2)
- NR3C1 (nuclear receptor subfamily 3 group C member 1)
- NR3C2 (nuclear receptor subfamily 3 group C member 2)
- PCM1 (pericentriolar material 1)
- PIGF (phosphatidylinositol glycan anchor biosynthesis class F)
- PIN1P1 (peptidylprolyl cis/trans isomerase, NIMA-interacting 1 pseudogene 1)
- PLEKHH3 (pleckstrin homology, MyTH4 and FERM domain containing H3)
- PRY (PTPN13 like Y-linked)
- RHOV (ras homolog family member V)
- RPN1 (ribophorin I)
- SHTN1 (shootin 1)
- SPAG1 (sperm associated antigen 1)
- SRCAP (Snf2 related CREBBP activator protein)
- TRPM3 (transient receptor potential cation channel subfamily M member 3)
- UBE3C (ubiquitin protein ligase E3C)
- ZNF589 (zinc finger protein 589)
